# CPC002 HA1E 24H-roscovitine-10.0

Organism: Homo sapiens
Source: Enrichr library LINCS L1000 Chem Pert
Set type: genes differentially expressed after treatment with a drug or compound
Resource: https://clue.io/

Up-regulated or higher (101):
TGFBR2, MOG, PDE4DIP, NFKBIB, P2RY14, SFRP1, AP2B1, ITGB1BP1, DNMT1, CDH3, RREB1, PRG4, TBC1D15, SYTL2, IGHMBP2, NPM1, NOP14-AS1, CAST, AKAP13, DYNLT3, CNPPD1, DTNA, ATP1B1, ARMC6, RBCK1,
CXCR4, KDM5B, HAVCR1, SNX11, TG, NR4A3, FZR1, ABR, GUF1, WWC2, ITCH, ITIH4, ACTL7A, HTR3A, TCP10L3, NPRL3, DTX2, ETS1, CNOT1, NRXN2, CHAC1, HUNK, DCAF11, ENDOU, NR3C1,
CMAS, PRR14, TM9SF1, DKC1, MCTP1, PTPN21, IER3, TCTA, CYP2A7P1, HUS1, TJAP1, TGM2, DNAJB2, INO80B, EPHX2, YME1L1, P2RY13, FAM182B, PRX, NUDT18, DUSP11, RPAIN, SPINK2, KRT5, SYNRG,
INPP5B, IL16, GCLC, CTNNAL1, CCND2, PPP1R14B, NPM3, CA3, KIF18B, TIMP3, PHKA1, NRGN, PIP4K2A, IDS, TAF1D, KIAA0894, COL4A3, CYP2E1, P2RY2, REEP4, IDH3A, RNF167, ARSD, FSD1, ZNF329,
PCNA

Down-regulated or lower (56):
ADCY2, AGL, ANO10, APEH, ARHGAP35, ARID4A, ARL4C, ATG3, ATP6V0A2, ATXN7L1, BABAM2, BCLAF1, BCR, CACNB1, CAMK1G, CARMIL1, CCDC93, CDHR1, CENPM, CER1, CLDN7, CLEC16A, COL10A1, CORIN, CPS1,
CPS1-IT1, CRB1, CSTF1, DEXI, DHRS12, DSG2, DSP, EHD1, ELK4, ERLIN1, ETS2, FBXL6, FN1, GABRA4, GSDME, GULP1, HIKESHI, KCTD5, KXD1, NALF2, NOTCH1, NXT1, PLXND1, PRB1, PUM2,
QTMAN, REX1BD, RFC2, XBP1, ZSCAN18, ZSCAN2
